Set: (+)-isoprenaline-3384
Species: Homo sapiens
Database: Harmonizome dataset CMAP Signatures of Differentially Expressed Genes for Small Molecules
Set type: small molecule perturbation
Association: gene-small molecule associations by differential expression of gene following small molecule perturbation
Measurement: gene expression by microarray

Increased expression (100):
- ABCC3 (ATP binding cassette subfamily C member 3)
- ADCK2 (aarF domain containing kinase 2)
- AGXT (alanine--glyoxylate aminotransferase)
- ARHGAP4 (Rho GTPase activating protein 4)
- ARK2N (arkadia (RNF111) N-terminal like PKA signaling regulator 2N)
- BDKRB2 (bradykinin receptor B2)
- BUB1 (BUB1 mitotic checkpoint serine/threonine kinase)
- C3orf18 (chromosome 3 open reading frame 18)
- CALCR (calcitonin receptor)
- CCL13 (C-C motif chemokine ligand 13)
- CCN2 (cellular communication network factor 2)
- CCRL2 (C-C motif chemokine receptor like 2)
- CD80 (CD80 molecule)
- CEP41 (centrosomal protein 41)
- CFAP45 (cilia and flagella associated protein 45)
- CFAP69 (cilia and flagella associated protein 69)
- CFHR4 (complement factor H related 4)
- CLTA (clathrin light chain A)
- CNOT9 (CCR4-NOT transcription complex subunit 9)
- COL3A1 (collagen type III alpha 1 chain)
- CPS1 (carbamoyl-phosphate synthase 1)
- CXCR4 (C-X-C motif chemokine receptor 4)
- CYP3A5 (cytochrome P450 family 3 subfamily A member 5)
- CYP4F2 (cytochrome P450 family 4 subfamily F member 2)
- DAB2 (DAB adaptor protein 2)
- DAPK2 (death associated protein kinase 2)
- DCBLD2 (discoidin, CUB and LCCL domain containing 2)
- DGCR8 (DGCR8 microprocessor complex subunit)
- DGKE (diacylglycerol kinase epsilon)
- DKK3 (dickkopf Wnt signaling pathway inhibitor 3)
- DNPH1 (2'-deoxynucleoside 5'-phosphate N-hydrolase 1)
- DOP1B (DOP1 leucine zipper like protein B)
- EDA (ectodysplasin A)
- EPN1 (epsin 1)
- ERO1B (endoplasmic reticulum oxidoreductase 1 beta)
- EXOC6B (exocyst complex component 6B)
- FAM110B (family with sequence similarity 110 member B)
- FGF22 (fibroblast growth factor 22)
- FGF5 (fibroblast growth factor 5)
- FGFR3 (fibroblast growth factor receptor 3)
- FRMD1 (FERM domain containing 1)
- FXYD5 (FXYD domain containing ion transport regulator 5)
- GNA15 (G protein subunit alpha 15)
- HFE (homeostatic iron regulator)
- ICAM4 (intercellular adhesion molecule 4 (Landsteiner-Wiener blood group))
- ICOSLG (inducible T cell costimulator ligand)
- INA (internexin neuronal intermediate filament protein alpha)
- ITGB3 (integrin subunit beta 3)
- KRT16 (keratin 16)
- LTBP2 (latent transforming growth factor beta binding protein 2)
- MCAM (melanoma cell adhesion molecule)
- MYCNOS (MYCN opposite strand)
- MYOF (myoferlin)
- NDRG2 (NDRG family member 2)
- NDST1 (N-deacetylase and N-sulfotransferase 1)
- NEU3 (neuraminidase 3)
- NEURL1 (neuralized E3 ubiquitin protein ligase 1)
- NPY2R (neuropeptide Y receptor Y2)
- NR6A1 (nuclear receptor subfamily 6 group A member 1)
- OAZ3 (ornithine decarboxylase antizyme 3)
- PBXIP1 (PBX homeobox interacting protein 1)
- PEG10 (paternally expressed 10)
- PLD1 (phospholipase D1)
- PROZ (protein Z, vitamin K dependent plasma glycoprotein)
- PVR (PVR cell adhesion molecule)
- RAB40C (RAB40C, member RAS oncogene family)
- RAPGEF5 (Rap guanine nucleotide exchange factor 5)
- RASGRF1 (Ras protein specific guanine nucleotide releasing factor 1)
- RGS14 (regulator of G protein signaling 14)
- RNF122 (ring finger protein 122)
- ROBO3 (roundabout guidance receptor 3)
- RPS4Y1 (ribosomal protein S4 Y-linked 1)
- SERPINB13 (serpin family B member 13)
- SETBP1 (SET binding protein 1)
- SFTPC (surfactant protein C)
- SH2D3A (SH2 domain containing 3A)
- SRGAP3 (SLIT-ROBO Rho GTPase activating protein 3)
- SSX1 (SSX family member 1)
- ST6GAL1 (ST6 beta-galactoside alpha-2,6-sialyltransferase 1)
- STAT2 (signal transducer and activator of transcription 2)
- STAT4 (signal transducer and activator of transcription 4)
- SULT4A1 (sulfotransferase family 4A member 1)
- SVEP1 (sushi, von Willebrand factor type A, EGF and pentraxin domain containing 1)
- SYNDIG1 (synapse differentiation inducing 1)
- SYT2 (synaptotagmin 2)
- TAP2 (transporter 2, ATP binding cassette subfamily B member)
- TAT (tyrosine aminotransferase)
- TBX5 (T-box transcription factor 5)
- TMOD2 (tropomodulin 2)
- TPSG1 (tryptase gamma 1)
- TRANK1 (tetratricopeptide repeat and ankyrin repeat containing 1)
- TRBC1 (T cell receptor beta constant 1)
- TSPAN32 (tetraspanin 32)
- TYRO3 (TYRO3 protein tyrosine kinase)
- UMPS (uridine monophosphate synthetase)
- UPF3A (UPF3A regulator of nonsense mediated mRNA decay)
- VGLL1 (vestigial like family member 1)
- XRCC6 (X-ray repair cross complementing 6)
- ZFAND5 (zinc finger AN1-type containing 5)
- ZNF76 (zinc finger protein 76)

Decreased expression (100):
- RNPEPL1 (arginyl aminopeptidase like 1)
- NLRX1 (NLR family member X1)
- CYP4B1 (cytochrome P450 family 4 subfamily B member 1)
- GPR157 (G protein-coupled receptor 157)
- ZFP37 (ZFP37 zinc finger protein)
- CLCN6 (Cl-/H+ antiporter 6)
- RAB3IL1 (RAB3A interacting protein like 1)
- GPR143 (G protein-coupled receptor 143)
- KCTD17 (potassium channel tetramerization domain containing 17)
- BMP4 (bone morphogenetic protein 4)
- H2AC13 (H2A clustered histone 13)
- CENPO (centromere protein O)
- KCTD7 (potassium channel tetramerization domain containing 7)
- ERCC5 (ERCC excision repair 5, endonuclease)
- PLTP (phospholipid transfer protein)
- RHBG (Rh family B glycoprotein)
- KANSL1L (KAT8 regulatory NSL complex subunit 1 like)
- PLEKHO2 (pleckstrin homology domain containing O2)
- SNX15 (sorting nexin 15)
- CAMTA2 (calmodulin binding transcription activator 2)
- AMH (anti-Mullerian hormone)
- USP27X (ubiquitin specific peptidase 27 X-linked)
- STIM1 (stromal interaction molecule 1)
- SLPI (secretory leukocyte peptidase inhibitor)
- GRAMD1C (GRAM domain containing 1C)
- MMP2 (matrix metallopeptidase 2)
- GABRR2 (gamma-aminobutyric acid type A receptor subunit rho2)
- ZNF552 (zinc finger protein 552)
- PTPRCAP (protein tyrosine phosphatase receptor type C associated protein)
- SPSB1 (splA/ryanodine receptor domain and SOCS box containing 1)
- RAB40AL (RAB40A like)
- ELOA2 (elongin A2)
- OR2B6 (olfactory receptor family 2 subfamily B member 6)
- LHX1 (LIM homeobox 1)
- CNTNAP1 (contactin associated protein 1)
- MAPK10 (mitogen-activated protein kinase 10)
- NOL10 (nucleolar protein 10)
- HOXC8 (homeobox C8)
- PIM2 (Pim-2 proto-oncogene, serine/threonine kinase)
- NPY1R (neuropeptide Y receptor Y1)
- DUSP2 (dual specificity phosphatase 2)
- LOXL3 (lysyl oxidase like 3)
- TBKBP1 (TBK1 binding protein 1)
- TMEM53 (transmembrane protein 53)
- MCOLN3 (mucolipin TRP cation channel 3)
- ACTL8 (actin like 8)
- CDKN2AIP (CDKN2A interacting protein)
- KIAA0319L (KIAA0319 like)
- CILK1 (ciliogenesis associated kinase 1)
- SUSD6 (sushi domain containing 6)
- ZFHX4 (zinc finger homeobox 4)
- SIGLEC15 (sialic acid binding Ig like lectin 15)
- KDM8 (lysine demethylase 8 (putative))
- LZTS3 (leucine zipper tumor suppressor family member 3)
- CPA4 (carboxypeptidase A4)
- PADI1 (peptidyl arginine deiminase 1)
- MAGEA5P (MAGE family member A5, pseudogene)
- TBC1D2 (TBC1 domain family member 2)
- ZNF230 (zinc finger protein 230)
- ZNF669 (zinc finger protein 669)
- SLC44A1 (solute carrier family 44 member 1)
- ITGA3 (integrin subunit alpha 3)
- DFFB (DNA fragmentation factor subunit beta)
- GUSBP3 (GUSB pseudogene 3)
- CPTP (ceramide-1-phosphate transfer protein)
- DEAF1 (DEAF1 transcription factor)
- SETD1A (SET domain containing 1A, histone lysine methyltransferase)
- ZNF442 (zinc finger protein 442)
- AP1S1 (adaptor related protein complex 1 subunit sigma 1)
- DBF4B (DBF4B-CDC7 kinase regulatory subunit)
- FAM184A (family with sequence similarity 184 member A)
- AUTS2 (activator of transcription and developmental regulator AUTS2)
- TMEM254 (transmembrane protein 254)
- C3 (complement C3)
- SPRY2 (sprouty RTK signaling antagonist 2)
- CLGN (calmegin)
- GTF2A1 (general transcription factor IIA subunit 1)
- ATAT1 (alpha tubulin acetyltransferase 1)
- GAMT (guanidinoacetate N-methyltransferase)
- TMEM45A (transmembrane protein 45A)
- CIC (capicua transcriptional repressor)
- PLXNB3 (plexin B3)
- ALPK1 (alpha kinase 1)
- THRAP3 (thyroid hormone receptor associated protein 3)
- NOS1AP (nitric oxide synthase 1 adaptor protein)
- RIN2 (Ras and Rab interactor 2)
- ZNF750 (zinc finger protein 750)
- GARRE1 (granule associated Rac and RHOG effector 1)
- DYSF (dysferlin)
- NEUROD4 (neuronal differentiation 4)
- SLC46A3 (solute carrier family 46 member 3)
- GADD45G (growth arrest and DNA damage inducible gamma)
- LYRM9 (LYR motif containing 9)
- MFGE8 (milk fat globule EGF and factor V/VIII domain containing)
- IRF2BP1 (interferon regulatory factor 2 binding protein 1)
- SMARCD3 (SWI/SNF related BAF chromatin remodeling complex subunit D3)
- NME5 (NME/NM23 family member 5)
- GSTT4 (glutathione S-transferase theta 4)
- MTHFD2L (methylenetetrahydrofolate dehydrogenase (NADP+ dependent) 2 like)
- EPB41L5 (erythrocyte membrane protein band 4.1 like 5)
